Set: STRADB
Species: Homo sapiens
Database: Harmonizome dataset LINCS L1000 CMAP CRISPR Knockout Consensus Signatures
Description: STE20-related kinase adaptor beta. This gene encodes a protein that belongs to the serine/threonine protein kinase STE20 subfamily. One of the active site residues in the protein kinase domain of this protein is altered, and it is thus a pseudokinase. This protein is a component of a complex involved in the activation of serine/threonine kinase 11, a master kinase that regulates cell polarity and energy-generating metabolism. This complex regulates the relocation of this kinase from the nucleus to the cytoplasm, and it is essential for G1 cell cycle arrest mediated by this kinase. The protein encoded by this gene can also interact with the X chromosome-linked inhibitor of apoptosis protein, and this interaction enhances the anti-apoptotic activity of this protein via the JNK1 signal transduction pathway. Two pseudogenes, located on chromosomes 1 and 7, have been found for this gene. Alternatively spliced transcript variants encoding different isoforms have been found for this gene. [provided by RefSeq, May 2011] (NCBI Entrez Gene Database, 55437)
Link: https://ncbi.nlm.nih.gov/gene/55437
Set type: gene perturbation
Association: gene-gene associations by differential expression of gene A following perturbation of gene B
Measurement: gene expression by L1000 assay

Increased expression (250):
CASP10, ELK3, MGLL, IFIT1, RPS4Y1, IFI6, CHRDL1, IFI27, CXCL8, MX1, LAMB1, MGP, UCP2, ALDH1A1, DEFB1, IFI44, MTUS1, COL15A1, AKAP12, CARMIL1, PLAAT3, TBC1D9, SFRP1, BST2, RAMP1,
APOD, POLR2D, IFI16, HSPA1A, PROM1, MFAP5, HSPB8, NAT1, ADGRG2, CFI, MX2, CRYAB, DUSP5, CFB, ADIPOQ, MBD1, INSR, CNOT4, MXRA5, SPON2, C3, TFPI, PCSK5, RBPMS, IFI44L,
IFIT3, OAS1, GPX3, PLA2G2A, ISG15, TNFSF10, ITIH5, THBS4, PLTP, HOXC6, G0S2, ARHGAP29, ALDH1A3, CFD, RGS5, RPS27L, TMT1A, CYBA, TNFRSF10B, PLIN1, PLK2, TFPI2, CASP7, TCN1, FABP4,
RBM47, CXCL1, NDN, SERPINA5, SORBS1, TSPAN13, DHRS2, MS4A4A, SASH1, CAV1, CFH, HERC5, RARRES1, MT1X, CCL20, EFNA1, LAMA2, ADAMTS1, SRPX2, PPP1R1A, AKR1C2, S100A11, MMD, FRMD4B, DCPH1,
MS4A6A, KDM5D, XAF1, SDC2, CNTN1, F13A1, AZGP1, PTPRG, LRRFIP1, OAS3, RBMS1, SP110, SERPINA3, DHRS9, NPY1R, PFKFB3, AKR1C3, LPAR6, HSPA6, ASRGL1, CXCL5, TGFBR3, FBLN2, IGF1, LAMA4,
MAFB, CRK, MT1E, F3, OAS2, TIMM9, TFF1, NR2F2, EPB41L3, PTEN, MT1H, CD93, IL6ST, COL14A1, CD99, LGALS3BP, AKR1C1, LSM5, FILIP1L, NT5E, PLIN2, LCN2, LIMS1, ARHGEF3, TNFAIP2,
LMO2, HTR2B, MT1G, MCAM, NRCAM, HERC6, EIF5B, PARP12, CCN2, MDK, EIF1AY, PDLIM4, STC1, FCGR2A, CLEC3B, RND3, KRT23, ASS1, JAK1, CPM, CLEC2B, MYRF, SPINK1, ACACB, ADH1B,
PDZD2, CDKN1A, OPHN1, STOM, CILP, ACSL1, IKZF1, HEATR1, EVI2A, CD53, HMOX1, SOX4, FYN, CPVL, JPT1, TRIM22, VPS37B, TCIM, OSR2, IL1R1, SERPINF1, MVP, ELF1, ABCA8, IGF2BP3,
MYO5C, VWF, ACKR3, KCNJ16, KRT19, REG1A, IL6, MT1HL1, SEC62, PELO, UPP1, DKK1, GLRX, FN1, SNAPC1, PLAAT4, NELL1, TPD52L1, FHL2, STARD13, SLC43A3, CCNA2, TENT5A, MERTK, DCN,
ZMAT3, LY96, WFDC2, TNFSF13, SLC19A2, IPO13, UBE2B, CAV2, DDX3Y, PMAIP1, TMEM100, CD163, RYBP, FXR1, ALDH1A2, CES1, CLIC4, RNASET2, RTP4, THBS2, MECOM, DAPK1, MMP7, PYCARD, GSTK1

Decreased expression (249):
GAPDH, SIRT3, CHKB, MICAL2, CHI3L1, DNAJA3, PRTN3, AUTS2, ALDH5A1, SRD5A1, SLC26A3, ARG1, CST7, UGT2B17, CD9, ARNT2, DUSP2, CLC, MAP7, PUF60, CPA3, CXCL13, CXCL9, CDH1, MMP9,
CLIC3, VCAM1, CEACAM8, PRKCA, EREG, HPGD, TYRP1, XIC, CDH3, ADARB1, ODC1, GOT2, CD177, MS4A3, MPO, MARCKSL1, BCL11A, CEACAM6, TIMM22, ENO1, DSP, AZU1, STC2, ATP8A1, ZG16,
CHST2, USP7, GLO1, TMEM158, HBD, GPI, CRELD2, MMP12, CCNB1, ELANE, DEFA4, PRG2, SERBP1, FGFR3, ABCC4, SEH1L, MS4A12, RPS5, WT1, H1-0, FABP7, CWH43, PKM, LGALS2, RGS1,
SLC37A4, MBOAT2, PCLO, ARHGEF9, RAD23B, AHSP, PLA2G4A, CRISP3, TUBB4B, TPI1, GPM6A, TTC3, KCNN2, HMGN2, SFTPA2, ASB13, FOXG1, FABP1, JCHAIN, TARDBP, SI, AKT3, PADI2, WEE1, DLK1,
RNASE2, SUPV3L1, SATB2, EPB41L4B, EIF3L, KRT16, NKX2-1, RCN2, SOX9, PMEL, BPI, CEACAM7, PHB2, CLEC5A, SMC1A, NR2F1, NDRG3, TOX, SERPINI1, COCH, PRMT1, ADAMDEC1, CELSR1, SFTPB, TBXA2R,
DLEU1, GRWD1, LTA4H, SLC16A1, GNB1, SLC14A1, ENC1, GJA1, HNRNPH3, PKP1, ACOT7, IKBKE, CHD1L, TMEM131L, SARS1, AKR1B1, SPIB, GALNT1, SLC4A1, DET1, ACTR2, H2AX, DBF4, LEFTY1, MCM6,
ALAS2, EIF2AK2, MMP8, GYPA, ILF2, TPSAB1, PEA15, UQCRC1, OLFM4, SFTPD, FCN1, SPINK5, SLC5A6, C8orf33, VIPR1, LCK, KRT6A, SV2A, MS4A1, PASK, DNMT3A, CA4, CAMP, XCL1, DEAF1,
ARHGAP22, FASN, PCYOX1L, TARBP1, ACTL6A, KCNS3, POU4F1, TYR, LMNB1, NOP53, CNTNAP2, CBS, TRMT5, ZIC1, RALB, CLCA1, MGAM, ATXN10, NXPE4, STYXL1, CYP26A1, NRGN, ZNF804A, MSMO1, NOX1,
KRT5, ORC1, PKP3, PGD, PRR16, PI3, CEP70, PGAP2, LRRC59, REPIN1, P3H2, PPP3CB, CDH17, ADCY2, TALDO1, XRCC6, NAV2, CASC3, KCNK5, CLDN8, QPCT, RPL29, TMEM38B, CROCCP2, EXPH5,
DAZAP2, HAL, SERPINA1, TIPRL, MLANA, CIT, GPR18, ANKRD27, TMEM254, CCNF, PSRC1, TREM1, SMC6, KCNMA1, MICAL3, HOXB13, RPA2, RFC3, PRP4K, BCL2A1, CYC1, CHIT1, SETD6, HNRNPC
